Set: TYK2 knockdown 96h HEPG2
Species: Homo sapiens
Database: Enrichr library L1000 Kinase and GPCR Perturbations
Set type: genes differentially expressed after knockdown, knockout, mutation or overexpression of the named gene
Resource: https://clue.io/

Up-regulated or higher (300):
ABL2, ACADSB, ACKR2, ACSBG1, ACSL6, ACTR10, ACTR8, ACYP2, ADAM22, ADAM30, AGRP, AHCTF1, AHDC1, AMACR, ANO2, APBA1, ARSD, ATF7, ATP6AP2, ATP9A, AUH, BEND5, BLTP3B, BMP3, BMP7,
BRD8, BTN2A1, C1orf21, C22orf31, C2CD3, CACNG5, CADM4, CCDC85B, CCDC87, CCNT2, CCT8, CD226, CDH7, CDYL, CHRM5, COLQ, CRADD, CRLF2, CROCC, CST8, CUL3, CUL5, CYP2A13, DAB1, DCAF13,
DCAF4, DDO, DLGAP1, DNAH2, DNAJA2, DRICH1, DST, EDA2R, EFCC1, EFNA5, ELF2, ELP6, EPHA5, EPM2A, ETV3, ETV6, EXOC2, FAM76A, FAM90A1, FBXO22, FGF23, FLJ11710, FLJ13224, FLJ42627, FOXH1,
FRMD1, FRS3, FSTL4, GABRB2, GABRR2, GCNT4, GEMIN7, GNPTAB, GON4L, GPATCH4, GPKOW, GPR162, GPR3, GPR4, H1-6, H2AC4, H2AJ, H2BC14, H2BC3, H3C1, H4C13, H4C7, HERC2P3, HESX1, HHIPL2,
HOXA5, HOXA6, HTR1B, HTR1D, HYDIN, IFT38, IL12RB1, IL17A, IL1A, IL21, IL25, IL2RA, IL3, IQSEC3, IRGQ, IRS4, ITPKC, ITSN2, JAK3, KANSL3, KCNA2, KCNC3, KCND1, KDM4A, KIAA0087,
KIAA0319, KIF3A, KIF5A, KIR3DX1, KLHL35, LAMA1, LARP7, LCMT2, LINC00474, LINC01565, LINC01587, LINC02249, LINC03124, LOC100131510, LOC100134713, LOC100272228, LOC145678, LOC157562, LOC729799, MAGEC3, MAP7, MEGF6, MLH3, MMP26, MOB4,
MPL, MSI1, MTNR1B, MYNN, N4BP2L2-IT2, N4BP3, NCR1, NDUFAF5, NEK1, NLGN1, NLGN4Y, NOL7, NPR2, NPY2R, NPY6RP, NR2E3, NR6A1, NRXN2, NUP153, NXPH3, NXPH4, OPRM1, OR10C1, OR10J1, OR2F1,
OR2H1, OR3A1, OTOF, PACC1, PAK1, PAPPA2, PBRM1, PCDHA5, PCDHB11, PCSK6, PCYT1B, PDCD10, PDE6A, PDIA2, PHC3, PHIP, PHTF1, PIKFYVE, PIN4, PLA2G2E, PRDM11, PRDM12, PRKN, PSG4, PSMD5,
RASAL2, RAX, RCVRN, REPS1, RHOT1, RHPN1-AS1, RIPPLY3, RMND5A, RNF139, RNF8, ROCK2, ROS1, RRAGB, RRH, RRS1, SCN10A, SCN4A, SCNN1D, SEMG1, SH2D3C, SHANK2, SHC3, SIN3B, SLC19A4P, SLC25A30,
SLC6A5, SMAD6, SOS2, SRSF10, SSX5, ST3GAL4, STAM2, STXBP3, SUGP1, SUMO1, SUPT7L, SYDE1, SYF2, SYN3, TAF11, TAF4B, TBC1D29P, TBX2, TBX21, TEX11, TEX13B, TEX41, TMED7, TMEM238L, TMEM8B,
TNIP2, TNR, TPT1P8, TRMO, TRPV5, TTC9, UBE2B, ULK2, URB1, UTP25, VPS13B, VPS54, VWA7, WBP4, WHR1, WNT2B, WNT8B, WT1-AS, YIPF4, YJU2B, ZBTB3, ZC3H15, ZC3H7B, ZCCHC10, ZFP2,
ZFY, ZNF136, ZNF14, ZNF180, ZNF197, ZNF221, ZNF222, ZNF223, ZNF235, ZNF250, ZNF254, ZNF268, ZNF280B, ZNF324, ZNF33B, ZNF484, ZNF550, ZNF614, ZNF639, ZNF778, ZNF79, ZNF8, ZP2, ZSCAN12, ZZEF1

Down-regulated or lower (300):
HNF1A, AGAP2, NAGLU, RAC3, PAOX, NADK, SPHK2, FOXRED2, OXCT2, C1orf159, ZBTB33, EDRF1, PI4KB, RHO, UPF1, NUDT7, SGCD, KDM4C, COPE, ATP5F1D, OGG1, SLC25A11, ASCL2, CYLC1, PTPRJ,
SQSTM1, HTT, HNRNPD, PTBP1, ASMT, FCAR, OGFOD3, EIF4EBP2, CDY1, SGTA, GRTP1, APOBEC3F, IDH3G, RABGGTA, GIPR, ZSWIM8, RPS3A, SHPK, CES1P1, AP1B1, CTNS, PLSCR3, MCRS1, CCDC51, MRPS18C,
LRP3, IRF2BP1, BTC, CCZ1, CDKL5, GGA1, ENTPD2, SLC25A42, LILRA5, HTR6, PCDHGA11, VAC14, MLST8, DNAJC11, CTDNEP1, GALR2, POLR2E, SEC24D, HCFC1, FAM215A, RNF40, REXO4, VARS1, MROH9, PKD2L1,
ERCC8, TEX261, RAB7A, TAFAZZIN, CENPO, APC2, ATG4B, HIVEP3, TNK2, PSPN, TRAV8-3, SPATA31C2, MIR600HG, KRT8P12, PCBD1, ANKRD36BP2, CHRNE, SNX29P2, MAPT, DDX28, TUBGCP2, PTTG2, CD33, ADRB1, MAGEB3,
SNTB2, EIF3F, THAP11, LMO1, CINP, GRK2, LINC00588, PMPCA, RHOD, MAP7D3, NFX1, CLPP, POLR2G, BMAL1, INTS15, MED27, FBXL15, B4GALT7, RPL21, SHOX2, GALK1, GOSR2, JMJD6, DMC1, OXA1L,
NACA2, PEX16, TPRA1, MKS1, ONECUT2, TCL6, APTX, TOM1L2, AAAS, SCT, MAP4, MBD3, TPSG1, MR1, TCF3, POLRMT, SPO11, CRYBA1, AP4E1, WNT1, ZBTB7B, BMP8B, FARSA, BET1L, NBR2,
DUS2, ATXN7L1, H3-3B, RCC1L, ACOX1, MCM3AP, IRGC, PAX7, TNKS, AK2, TEX12, TRAPPC9, GART, TOP3B, PXN, AMH, MYH15, ANKS1B, CEMP1, NRDE2, THTPA, HERC4, SCAMP3, IGHG1, KCNA4,
RIPOR1, ZFPL1, FBXO40, R3HDM1, HMGCL, ZNF407, CAPN10, PIWIL2, GSC2, AGAP1, RNF208, RRP8, ZMAT5, OR2F2, VEGFB, NOC2L, OAZ1, BCL2, SNAPC3, GFER, IFT122, POU4F2, SIGMAR1, ST6GALNAC4, TMEM94,
HAND2, ADAP1, CLCA3P, TSPAN2, TNPO2, RFXAP, GPR25, ZCCHC4, RAB3D, MORC1, HSD17B1, STRADA, MLL4, PTGDR, MED16, TAF6, ETFB, FOLR3, DLGAP2, NCLN, PRDM16, FH, GARNL3, ASB6, FZD8,
CBARP, HEMK1, SIGLEC8, PIGO, ITPK1, OR7E24, XYLB, PPARA, AMN, SPATA1, MTNR1A, GRK6, WDR62, PRKCG, SLC26A1, ADRA1B, IGHV5-78, SENP3, WDR18, EIF5A2, KRT36, NOC4L, HUS1, IFNA2, VDAC3,
VSX1, BNIP1, DPM2, KRT84, APEH, POFUT2, NTN3, ST8SIA2, XIAP, SHH, LOC1720, EIPR1, RAPSN, ZNF355P, DHX34, FGF6, SZRD1, HNRNPA3P1, DNAJB12, RECQL5, GPS1, DNAJA3, KDM4D, NPRL3, SEMA4G,
ADRA1D, ACO2, RNF126, SLC25A10, NUP188, PNPLA2, HES2, TFEB, LMF2, TLX1, CRHR1, EXD3, BAZ2A, CYP2W1, ATG13, QTGAL, ATP6V0A1, MAPK3, RNF185, ICA1, CFAP70, DAZAP1, RMND5B, INSL6, LBX1
